Organism: Mus musculus
Source: Enrichr library RNAseq Automatic GEO Signatures Mouse
Set type: genes differentially expressed between conditions of a GEO RNA-seq study

Up-regulated or higher (250):
Ppp1r8, Atp1a1, Rae1, Aldh1a1, Nr5a1, Vsig10, Basp1, Bop1, Tyro3, Heatr1, Adrm1, Cited1, Ankrd13a, Mdn1, Eif4a3, Rps4l, Pus7, Jade3, Sbno1, Gstm6, Ttyh1, Cycs, Tnni3, Cenpv, Uba1y,
Lsr, Wsb2, Ddx4, Wnk3, Taf1c, Dmrt1, Rcan1, Ppp1cc, Nudt3, Sgk3, Fbl, Jade1, Cpe, L3mbtl2, Slc4a2, Abhd4, Ninl, Rrp12, Chtf18, Tacc1, Marcksl1, Cep85, Pnma6e, Ocln, Gas7,
Acaca, Jam2, Kdm7a, Ctps1, Uxs1, Suds3, Rnf181, Trmt6, Zfp280b, Tpst1, Dhh, Abcf2, Cyrib, Gatm, Ddx27, Sfmbt2, Osbpl9, Tbl3, Hnrnpab, Ldhb, Eif3g, Abcc1, Rcc2, Amhr2, AU015836,
Fbxl19, Rnf220, Gpr37, Gstm7, Lrba, Cdc42se1, Ttyh2, Ccdc160, Reep2, Gsr, Kif21a, Vps13c, Efhd2, Rab31, Rrp9, Bag4, Slc52a3, Carhsp1, Inhbb, Hspa4, Thop1, Phf23, Fbxo17, Nr1d2, Kpna6,
Gca, Cadm1, Gemin5, Uty, Tubb4b, Mmd2, Cdk2, Dgkd, Polr3g, Lmln, Vdac3, Usp28, Daxx, Kcnip3, Nmt2, Klhl23, Kcnd3, Ddx10, Slmap, Ctnnal1, Mrpl38, Tuba3a, Galnt6, Ubl3, Plekhj1,
Tex14, Vapa, Lamc3, Map7, Stk4, Cnot9, Usp37, Appbp2, Syap1, Psmd2, Jpt1, Gsta4, Adora1, Chd1l, Elovl2, Sh3bgrl2, 4833439L19Rik, Rfwd3, Zfp275, Nup93, Sin3b, Reep1, Usp39, Unc13b, Polr3e,
Naa40, Hells, Akr1b1, Fbxl6, Mtfr1l, Scara5, Akr1b8, Rab3ip, Spock2, Cerk, Slc35g1, Rasl12, Tmem200b, Kif5a, Dhx29, Cpt1a, Ddx21, Parp1, Proser2, Elac2, Tulp2, Farsa, Akirin1, Nup133, Chp2,
Dazl, Slc3a2, Slain1, Efhd1, Ifngr2, Wdr5, Plaa, Gamt, Ftsj3, N4bp2l1, Flvcr2, Hdac6, Clpb, Eps15, Eif5a, Nxf2, Bltp2, Psmc5, Gstm1, Abcf1, Osbpl11, Ppa1, Inha, Bend4, Ctsl,
Ormdl3, Sowahc, Sema7a, Rab11fip4, Mapk9, Mars1, Clu, Prss35, Gart, Gm14226, Cgn, Get4, Dhx32, Ppt1, Prune1, Homez, Gna14, Fxr2, Nt5e, Sec23ip, Ddx19b, Pole, Ddhd1, Acsbg1, Rragd,
Etnk2, Wdhd1, Recql4, Supt5, Klhl11, Hdhd5, Plekha8, Ddah1, Slc41a1, Otud4, Wdr46, Syt9, Aard, Gspt2, Lrrc47, Slf2, Sh3tc2, Sdad1, Dnaja2, Hyou1, Ints11, Rnd2, Ahctf1, Tuba3b, Tmem184a

Down-regulated or lower (250):
Prkg1, Bmf, Dnm1, Cd44, Grik1, Tbx3, Ndst3, Pcdh11x, Nid2, Slitrk4, Meis1, Wnt11, Mfap2, Cdh6, Wdr86, Samd5, Grid1, Adamts1, Slc1a3, Mcpt4, Gabra4, Sema3a, Eno2, Tpi1, Adgrb3,
Sorcs3, Atrnl1, Fads2b, Ovgp1, Asxl3, Syt1, Grb10, Esr1, Akr1c14, Ror1, Igf2bp2, Hand2, Npas3, Chsy3, Rarb, Meis2, Btg1, Csmd1, Unc5c, Runx1t1, Resf1, Gabrg3, Podxl, Atp13a5, Trpc6,
Fzd1, Sh2d4b, Aox3, Stum, Tmem132c, Slit2, Mecom, Nefl, Ak5, Srgn, Galm, Tpsb2, Spink1, Il16, Rtl3, Ryr2, Rnf150, Klhl13, Tgfbi, Lrrn4cl, Dcc, B3gnt7, Matn2, Pcdh7, Tmem176b,
Galnt16, Cttnbp2, Lrrn1, Acsm3, Spock3, Klf14, Kctd12, Igf2, Bmp5, St6galnac3, Grik2, Fat4, Il1rapl1, Runx1, Gria4, Kcnj8, Grm7, Cdon, Sptssb, Prr5l, Pcdh18, Dpyd, Pcdh19, Nkain3, Tgfbr2,
Pcdhb18, Nsg1, Adamts6, Wnt4, Gm9930, Kif26b, Bdkrb2, Gabrb3, Sema6a, Tspan13, Cd83, Slc14a1, Ahr, Mmp16, Hgf, Rbms3, Cdkl1, Crb2, Tnfrsf19, Ephb3, Insyn1, Tubb2a, Ifitm1, Tmem108, Edil3,
Peg3, Thbs1, Slc44a5, Rassf9, Frem2, Sv2b, Piezo2, Rnd3, Rtl1, Ppp2r2b, Flrt2, Amph, Nrgn, Olfm1, Gprc5c, Nfatc4, Dgkb, Wnt2b, Cpa2, Gbp9, Gria3, Mrc2, Pde3a, Nherf1, Flrt3,
Gxylt2, Kcnb2, Colec12, Cacna1g, Astn2, Wfdc2, Csgalnact1, Lpar4, Irx3, Cma1, Man1a, Gm26992, Il1rl1, Calcb, Ank2, Enpp3, Dsc3, Adgrl3, Abcc9, Lhfpl2, Vstm2b, Brinp3, Megf6, Gata2, Negr1,
Ptgfr, Sesn3, Casp3, Tlr5, Brinp1, Plet1, Muc16, Cpa3, Ptger4, Gcnt2, Fgf9, Gabrb2, Ptn, Moxd1, Has2, Hoxa3, Sez6l, Epha6, Shc1, Qprt, Lgi1, Arhgap28, Lrrc4c, Kcna5, Ncam1,
Plxna4, Agtr2, Dclk1, Dnajc6, Fbln1, Stmn2, Prrx1, Thsd4, Rnf182, Plag1, Tmem151a, Sfrp2, Zfp521, Kcnj2, Iigp1, Adamts19, Pcdhb16, AW551984, Lmo7, Ntng1, Cdkn1c, Arhgap42, Slc1a1, Dcaf12l2, Nell1,
Insyn2b, Itm2a, Hcn1, Epha4, Plekhs1, Cachd1, Hif3a, Galnt5, Cdh8, Sema3e, Adamts17, Hunk, Tmem26, Kcnd2, Dach1, Efnb2, Shisa3, Cybrd1, Ank3, Flnc, Pcdh20, Rhoj, Wnt16, Gm11873, Nefm

Set: 3ʹ 5ʹ Helicase Ythdc2 GSE102346 1
Study: GSE102346
